Organism: Homo sapiens
Source: Enrichr library LINCS L1000 Chem Pert
Set type: genes differentially expressed after treatment with a drug or compound
Resource: https://clue.io/

Up-regulated or higher (35):
- ACTA2 (actin alpha 2, smooth muscle)
- ACTG2 (actin gamma 2, smooth muscle)
- ALCAM (activated leukocyte cell adhesion molecule)
- AMIGO2 (adhesion molecule with Ig like domain 2)
- AQP3 (aquaporin 3 (Gill blood group))
- CDH1 (cadherin 1)
- CES1 (carboxylesterase 1)
- CNN1 (calponin 1)
- CYP1B1 (cytochrome P450 family 1 subfamily B member 1)
- ENO2 (enolase 2)
- FBXL12 (F-box and leucine rich repeat protein 12)
- GPC3 (glypican 3)
- H2BC12 (H2B clustered histone 12)
- ITGAV (integrin subunit alpha V)
- MAGEA3 (MAGE family member A3)
- MAGEA6 (MAGE family member A6)
- MATN2 (matrilin 2)
- MLPH (melanophilin)
- MYH11 (myosin heavy chain 11)
- NDRG1 (N-myc downstream regulated 1)
- NEBL (nebulette)
- NEDD4L (NEDD4 like E3 ubiquitin protein ligase)
- NUDT9 (nudix hydrolase 9)
- OBSL1 (obscurin like cytoskeletal adaptor 1)
- OSBPL1A (oxysterol binding protein like 1A)
- PAPSS2 (3'-phosphoadenosine 5'-phosphosulfate synthase 2)
- PODXL (podocalyxin like)
- RANBP2 (RAN binding protein 2)
- RHOQ (ras homolog family member Q)
- RPS4Y1 (ribosomal protein S4 Y-linked 1)
- SLC11A2 (solute carrier family 11 member 2)
- TAGLN (transgelin)
- TIMM17B (translocase of inner mitochondrial membrane 17B)
- TIMM22 (translocase of inner mitochondrial membrane 22)
- TTC3 (tetratricopeptide repeat domain 3)

Down-regulated or lower (78):
- ALOX5 (arachidonate 5-lipoxygenase)
- ANP32E (acidic nuclear phosphoprotein 32 family member E)
- APOBEC3B (apolipoprotein B mRNA editing enzyme catalytic subunit 3B)
- ASPM (assembly factor for spindle microtubules)
- AURKA (aurora kinase A)
- BIRC5 (baculoviral IAP repeat containing 5)
- BUB1 (BUB1 mitotic checkpoint serine/threonine kinase)
- CA1 (carbonic anhydrase 1)
- CA2 (carbonic anhydrase 2)
- CCNA2 (cyclin A2)
- CCNB1 (cyclin B1)
- CCNB2 (cyclin B2)
- CCNF (cyclin F)
- CD24 (CD24 molecule)
- CDC20 (cell division cycle 20)
- CDC42EP4 (CDC42 effector protein 4)
- CDK1 (cyclin dependent kinase 1)
- CDKN2C (cyclin dependent kinase inhibitor 2C)
- CDKN3 (cyclin dependent kinase inhibitor 3)
- CENPA (centromere protein A)
- CENPF (centromere protein F)
- CENPU (centromere protein U)
- CEP55 (centrosomal protein 55)
- CKS2 (CDC28 protein kinase regulatory subunit 2)
- COL1A1 (collagen type I alpha 1 chain)
- COL3A1 (collagen type III alpha 1 chain)
- CTSG (cathepsin G)
- DLGAP5 (DLG associated protein 5)
- EIF5 (eukaryotic translation initiation factor 5)
- ELANE (elastase, neutrophil expressed)
- EZH2 (enhancer of zeste 2 polycomb repressive complex 2 subunit)
- FOXM1 (forkhead box M1)
- GGH (gamma-glutamyl hydrolase)
- GTSE1 (G2 and S-phase expressed 1)
- HMGB2 (high mobility group box 2)
- HMMR (hyaluronan mediated motility receptor)
- HOXB6 (homeobox B6)
- HOXB7 (homeobox B7)
- IGHM (immunoglobulin heavy constant mu)
- IGKV4-1 (immunoglobulin kappa variable 4-1)
- IRS2 (insulin receptor substrate 2)
- JCHAIN (joining chain of multimeric IgA and IgM)
- KIF11 (kinesin family member 11)
- KIF14 (kinesin family member 14)
- KIF18B (kinesin family member 18B)
- KIF20A (kinesin family member 20A)
- KIF4A (kinesin family member 4A)
- KLK5 (kallikrein related peptidase 5)
- KPNA2 (karyopherin subunit alpha 2)
- LMNB1 (lamin B1)
- LMO4 (LIM domain only 4)
- MAD2L1 (mitotic arrest deficient 2 like 1)
- MELK (maternal embryonic leucine zipper kinase)
- NCAPG2 (non-SMC condensin II complex subunit G2)
- NDC80 (NDC80 kinetochore complex component)
- PBK (PDZ binding kinase)
- PCLAF (PCNA clamp associated factor)
- PLAUR (plasminogen activator, urokinase receptor)
- PLK1 (polo like kinase 1)
- PRC1 (protein regulator of cytokinesis 1)
- PTTG1 (PTTG1 regulator of sister chromatid separation, securin)
- PTX3 (pentraxin 3)
- RACGAP1 (Rac GTPase activating protein 1)
- RRM2 (ribonucleotide reductase regulatory subunit M2)
- RUBCNL (rubicon like autophagy enhancer)
- SLC2A5 (solute carrier family 2 member 5)
- SLC5A6 (solute carrier family 5 member 6)
- SPARC (secreted protein acidic and cysteine rich)
- SPON1 (spondin 1)
- STMN1 (stathmin 1)
- TCL1A (TCL1 family AKT coactivator A)
- TLE4 (TLE family member 4, transcriptional corepressor)
- TOP2A (DNA topoisomerase II alpha)
- TPX2 (TPX2 microtubule nucleation factor)
- TTK (TTK protein kinase)
- TYMS (thymidylate synthetase)
- YKT6 (YKT6 vesicular SNARE protein)
- ZWINT (ZW10 interacting kinetochore protein)

Set: LJP007 HCC515 24H-BS-181-10
